Gene set: A549 DACINOSTAT 10NM 72H
Species: Homo sapiens
Database: Enrichr library Sciplex Drug Perturbation Signatures 2025
Set type: genes differentially expressed after treatment with a drug or compound
Resource: https://jaspar.elixir.no/

Up-regulated or higher (500):
STC1, HOOK3, ABCC1, ARF4, SEC62, FILIP1, MAP7, PAIP2, MORC4, GOLGB1, RPS6KA3, METAP2, CEACAM6, SMC6, RPL37, SPECC1, CPEB4, RHOBTB1, RPS24, TNFRSF10B, WWC1, CAVIN1, TPM1, NAMPT, BICC1,
STXBP5, NTRK3, EXTL3, CNTN1, SPTLC2, TM4SF20, BAX, MCFD2, TPT1, BTBD7, LONP2, GPATCH2L, DNAH14, COA1, ZFHX3, CTSD, GRAMD1B, ARHGAP9, VCAN, NUDCD3, SLC38A1, UNC13A, NECTIN3, PALLD, FER,
JAZF1, DCBLD1, FBXL20, RPS2, SCN9A, FOXP1, ARL4C, DUSP16, RPS6, NHS, MTDH, DNAJC22, MRC2, UBE2G2, CFAP44, FNDC3B, PBX1, RPS23, PTPRF, ALCAM, PHKB, MATN2, MEGF8, SYNE1, DDX52,
AREG, MAML2, KDM2A, FOS, GPCPD1, DCBLD2, RNF145, ADAM17, RNF43, CDC42BPA, TGFBI, TFPI2, CAMK1D, IPO9, CEP350, BMERB1, CTSB, EVI5, UGGT1, PDXK, LTBP1, SELENOI, DNM3, PM20D1, SLC44A1,
B4GALT1, CYFIP2, ZFP36L1, SARAF, ACTN4, CLU, RAB27B, EPN2, NEBL, CDPF1, MELTF, TMBIM6, FOSB, RAI14, HNRNPUL1, PDE4B, PDE3A, KDM5A, SLC38A9, SLC7A11, TMCO1, DIAPH1, PCSK1N, PDIA4, RPL15,
IGFBP7, PON2, RPLP2, KIF3C, IL18, SLFN5, BICD1, NRP2, HMGCS1, FAT1, RBM20, MKLN1, RPLP0, MAP4, PTBP3, ANKRD28, PRTG, ARHGAP12, HSP90B1, RPS15, COL4A5, AAK1, ECE1, SOX4, RPS9,
DOCK9, TAX1BP1, MAP2K5, TRIM2, RPS16, CKAP4, PGRMC2, IPO5, ZSWIM6, EIF4G2, CD44, UBAC2, PRAG1, METTL6, SMAD2, CTNND1, CUL3, ITGB1, SH3PXD2B, PPP2R5C, DENND5B, TBX3, PDIA6, LAMB1, GOLPH3,
MBOAT7, MYADM, RORA, RNF213, RPL35A, SFT2D2, RPS18, UBL4A, MLEC, SNAP25, NTN4, CCNYL1, ANXA2, VPS13C, COL5A2, IGF2BP2, SNX29, EGR1, ITPRID2, PDLIM7, GRAMD1A, RPL23, CHGB, SFMBT2, RABAC1,
EPHA2, DST, RPL8, DGKD, UBE2H, ANKRD30A, NR3C1, CHD4, EIF2AK2, ENSA, CYP24A1, NR4A3, GLI2, DNAH7, NR5A2, WDR45B, FRMD5, PLCB1, ACTG1, HLA-E, SUZ12, PERP, ARHGEF28, INPP4B, EGLN1,
GATAD1, DOCK4, CHST11, SYAP1, GAN, EIF4G3, SKIL, CRIM1, SLC2A3, IGF1R, NUAK2, SDK1, SLC35F2, RAB3GAP1, CDK6, SPATS2, EEF2, PTPN14, CYSTM1, SH3GLB1, TM7SF3, CD151, P3H2, ABTB3, SLC35F3,
NR4A1, FEZ2, MARCKS, TNS3, TP63, EPHB2, GABRB3, TMEM106B, RPL38, RPL13A, GIPC1, SRGN, ITGAV, PDZD8, ABL2, SERPINB1, TMEM245, RAP1GAP2, SEMA3C, EEF1A1, SEMA3A, EIPR1, DHX57, MYH9, RPS19,
DNAJC10, NEDD9, CSTPP1, SLC7A5, NR6A1, CDC50A, FGA, ITGB4, H3-3B, GNB1, ZMAT3, GALNT10, TIPARP, ZNF609, UACA, MMD, FOSL1, LAMC1, CLDN2, PRICKLE2, TIGAR, BMPR1B, PDE4D, YWHAZ, ROCK2,
LOC102724023, RPL19, VCL, NBEA, CEACAM5, PLEKHH2, ARHGAP22, LCORL, PDK4, TPM4, LXN, EYA4, FAM107B, ELL2, EPAS1, SLIT3, CD59, MACROD2, SLC12A2, WIPF1, IL6ST, FGD6, GRN, MYOF, LIPH,
RPL18, CASP9, PRSS23, ZMYND8, KCNT2, PELP1, ATF6, SAMD4A, FN1, MAP1B, CCND3, DDX5, TGOLN2, RIMS2, DUSP5, PDGFD, NOP53, NRG1, ANTXR1, ATP2B1, ZFC3H1, PHLDB2, SSH1, SERPINE1, BCL2L1,
RPL6, DPYD, CADM1, PTGS2, AUTS2, TGFBR2, SYNJ2, PAPPA, PLA2R1, ARIH1, PTCH1, JAK1, TGM2, ARHGEF3, PDLIM1, ITFG1, TMCC1, MUSK, GPRC5A, ITGA3, IGF2R, LIMCH1, HIP1, TNS4, EXOC6B,
UBASH3B, AKR1B1, COL4A6, TPD52L1, VOPP1, TEAD1, OS9, RND3, GPC6, MRPL13, DUSP4, TRPC4AP, MDM2, ALPK2, ANKIB1, CPNE4, NPEPPS, RDX, PCDH9, SYTL2, UNC5D, HMGA2, ST8SIA4, PCSK5, ARID5B,
FBN2, SLC38A2, MNAT1, MAML3, APLP2, SMYD3, RAB3B, ILF3, YY1, YAP1, IGFBP4, RPL3, TACC1, SRGAP1, XPR1, LMCD1, SSBP2, RHOF, EGFR, CNKSR2, ENAH, OSBPL10, PPFIBP1, RPS3, ABCC3,
MYO9A, YWHAB, GUCY1A2, TRAM1, TSPAN14, SET, RPL31, CCDC80, ATXN2, TNFSF15, HSP90AB1, MFGE8, AP1S3, YIPF4, PCNX1, BMP6, HDAC8, ZNF217, NUCB1, COPA, ITGA2, BOD1L1, ROBO1, AHI1, RBMS1,
PHIP, LIMK1, AGO2, NCKAP5, ERC2, HSPB1, ASAP1, PLS3, RSPO3, SFTPA2, SCMH1, PGM2L1, RPL28, TUBB, SYT1, RPL10A, CPLX2, ATP2B4, TGFB2, SEL1L, GALNT1, PEG10, BBX, TLN1, PON3,
CNN2, PCNX2, SYNPO, NAV3, NCOA7, ZNF367, SDCCAG8, FSTL4, EHBP1, PRKD2, TARBP1, ANK3, ARHGAP18, CCDC88A, MAP3K14, PDLIM5, STOM, IPO7, FTO, UTRN, VEZT, ANKS1A, PCYOX1, ADGRG6, NFIA

Down-regulated or lower (500):
KARS1, CACNA1D, SNRPD2, AKR1C3, LRMDA, INO80, HDLBP, NSD3, FNDC3A, BSG, MYO18A, ZFR, CEP128, ATG10, YLPM1, PPM1B, MSRA, MGST1, UBE3C, CKAP5, NUCKS1, FOXN2, EXT1, AEBP2, PDS5A,
CCT4, DDX46, CPSF1, RBM6, CDC27, GALNT15, SNRPA, PRELID2, GGNBP2, TMC5, TBC1D22A, SLC22A23, METTL16, EPC1, R3HDM2, POLR1A, MKI67, BAZ2B, URI1, ABCC2, LARP4B, GABPB2, MED13L, BAZ1B, AGFG1,
RHOT1, FCHSD2, CLMN, TP53, ANKS1B, ZBTB20, VDAC2, UBE2K, WAC, ENOSF1, SREBF2, RAB3GAP2, ZFAND6, CLIP2, PARN, DNAJC11, NEB, NR2C2, S100A4, ATRN, CERS6, KAT6B, HNRNPH1, LARP4, FNBP4,
MLLT3, PFN1, TRPM7, SH3D19, IARS1, SNRNP200, PTMS, FOXK1, HNRNPU, LUC7L, TPR, PTPN3, ALDH3A1, TUBA1B, FCGBP, LMNA, AKAP13, GCN1, KDM2B, PLCH1, ABHD3, ASH1L, BLTP3B, ANXA1, MUC5B,
RHPN2, THSD4, VTI1A, UBE2R2, PTBP2, COMT, TACC2, ZEB1, UNK, SHLD1, CAMKMT, AFF1, XPO1, GBE1, DIP2C, SAE1, RPRD2, TNRC6B, CA12, GULP1, VPS72, ZC3H3, SPIDR, ARHGAP21, GTF2IRD1,
SEMA4B, AFF4, PARP4, HSPA5, MSH3, DNM2, TXN2, PKM, AKR1C1, CTNNA1, LDHA, DIAPH3, SMURF1, CTDSPL2, KAT6A, ASPM, BCL2L13, CARMIL1, KDM3B, CTBP2, SLC16A5, POC1B, PDE8A, WRN, LLGL2,
POLK, AARS1, ARID1B, ERBIN, LRRFIP1, HSPA4, CEP170, PRG2, SESTD1, PDCD4, NOTCH3, PPP6R3, MTUS1, WWP2, AKAP12, FLNB, AGR2, ENO1, ZNF532, MGST3, RBM33, CHPT1, TANK, DSCAML1, ACBD3,
SLC45A4, BRCA1, SPG21, RICTOR, ATP9B, NFATC2IP, STK32B, SRSF4, LRP8, ARRB1, SREK1, UGDH, EML4, NQO1, MYL6, NFAT5, UBE2D2, SMAD3, SCD, PIGU, ACBD6, NUP153, ACACA, ZDHHC17, MICAL3,
ARMH3, CPPED1, DENND1A, VWA8, AKR1C2, ARFGEF2, PRKRIP1, TLK1, BIRC6, QSER1, AKAP9, ST3GAL3, PUM2, FADS2, CNNM2, PPFIA1, AP2S1, RAP1B, GNE, SMC4, TBC1D4, BRD10, RBFOX3, PAFAH1B1, SFXN5,
MCM8, GEN1, THADA, PTGR1, FANCI, ATAD5, SIK3, GNPDA1, FBXW8, PTPRJ, FBXO17, AKAP10, PDSS1, ST6GAL2, NRDC, PTGES3, CYB5B, CP, TXNRD1, EIF4G1, FAF1, ARB2A, CDKAL1, ARID1A, LSM14A,
KANSL1, DIS3L, PRPF8, ATP2A2, ANXA4, CCDC7, P4HB, TFPI, CPSF2, IGSF11, PDE10A, PPP4R3B, RRAS2, HNRNPF, TM4SF1, CMIP, DLG5, UBE3A, PUS7, LOC112694756, ZMYM4, AP3B1, R3HDM1, SLC7A6, USP34,
RAI1, CALCOCO2, SIPA1L3, TSLIG1, OGT, PAPSS2, ZCCHC8, RNF115, BCAS3, ITSN2, HUWE1, SPPL2A, FMN1, PIK3CB, FOXO3, APBB2, UCK2, DNPEP, SETBP1, LITAF, RC3H2, CTSL, APTX, MARK3, KTN1,
ATRX, KIAA1328, ACSL3, LPGAT1, ITGB5, KRT18, KNTC1, SUGP2, SMG6, FAM13B, TET3, TBC1D8, RUFY1, SHTN1, RGS3, VTA1, TM9SF4, MYO10, VCP, TKT, FANCA, SEC24A, CTDSPL, FTL, AKR1B10,
TOP2B, SRPK1, ANAPC5, LRRC23, EFNA5, MEGF9, ATAD2, GCLC, TPI1, FTH1, TMPO, POTEF, ZNF75A, ASPH, PRPF6, ADCY9, HERPUD1, PCDHB16, TTC17, PTK2, COP1, ZNF146, PCSK6, OPHN1, MED13,
PRDX1, USP24, SETD5, ATP11A, SLC3A2, WASHC5, CELF1, GLIS3, ZNF518A, TNPO1, WWOX, GATAD2A, DHRS3, RARS1, SEPTIN9, FAF2, PARD3, TUBA1C, HNRNPC, TPX2, RAPGEF1, FMNL2, AQR, SLC41A2, ANP32B,
SUCLG2, PLCXD3, DLGAP3, DAPK1, PHGDH, MORF4L1, TFCP2, GRIN2D, PPP2R5E, SND1, TSC22D1, ALDH1A1, FANCL, EPB41L1, TENT2, DERL1, KHDC4, S100PBP, RNF19A, METTL15, LGR4, MSI2, ZNF618, VPS54, KRT81,
KYNU, GARRE1, STK24, GMEB1, KRT8, ATE1, RAB10, TBL1X, RRBP1, FHIT, NOP58, CNOT4, SKA2, NEDD4L, STX8, PPP1R9A, EXOC6, HACD2, S100A10, XPO4, DYRK1A, VSIG10, GPR39, EXOC4, B4GALT5,
LMBR1, NEO1, ARHGAP35, PRKDC, POLR2L, DLGAP5, SLC39A11, SQSTM1, TRIM37, GAPDH, DDX50, KIF13A, BPTF, YARS1, ZRANB3, PPP2R2A, UBR5, EIF3D, PNKP, GIGYF2, RAD23B, RAPH1, CENPP, IMMP2L, S100A6,
GSE1, NAA25, QRICH1, IQGAP1, IRS2, GMDS, MUC5AC, GCLM, PTPRK, LRP10, CNTNAP3B, PACSIN2, RNF111, ANKRD11, NEIL3, TOM1L1, TMEM267, PSD3, CLIP1, HERC2, STAG2, SMCHD1, ARHGAP5, DRC8, KLHL22,
PDE7B, TBC1D5, CSNK2A2, SLC25A13, RALGAPB, PPP2R1A, SHANK2, PRKCSH, CRK, OSGIN2, TULP3, MCU, ZCCHC7, CNTNAP3, SPTBN1, TBC1D14, H2AC6, RARB, EIF2S3, CYRIB, NIPBL, ETFA, USP32, LURAP1L, PPP1R13B
